BRD-K61414850
Homo sapiens, Harmonizome dataset LINCS L1000 CMAP Chemical Perturbation Consensus Signatures

Set type: small molecule perturbation
Association: gene-small molecule associations by differential expression of gene following small molecule perturbation
Measurement: gene expression by L1000 assay

Increased expression (216):
RRP1B, CD33, EPHA2, RASGRP3, HMGB1, KANK1, RSU1, BCL11A, CAPN1, KCNAB2, SNTB1, DOCK9, ABCB6, IL2RB, SLC7A1, ATF7IP, ASMTL, TADA2A, CUL4A, TCERG1, AARS1, FZD4, AKR1B1, CAMSAP1, SYN3,
DYSF, RRAGA, CX3CR1, PARD3, KLHL21, MEN1, JCAD, RPAP1, SCRN1, REC8, GMPR2, MALT1, FOCAD, IQGAP1, LARP1, DOCK2, DHX57, MNDA, MYCBP2, AP3B2, OSBPL10, S100A11, DPAGT1, CDK2AP1, STK24,
CTNND1, BBS1, GNAS, CD74, SH3BP4, ARHGAP1, PUM3, RNF44, TFDP1, CREB3L1, PNOC, BIN2, ZC3H4, GNPAT, ADAM19, AMT, RASGRP1, TARDBP, AQR, NNT, CDH1, TESMIN, CYFIP1, FARP1, IFNA10,
CYP26A1, EIF4G3, TMEM212, PROSER1, ARHGEF12, CST2, PIK3CD, CLDN10, CD244, MYO10, NOL9, KCNA3, NUP133, KRT6A, PMPCA, RABGGTA, LRRC8D, RPN2, TRIP12, PYCARD, ST3GAL6, CDH6, UBE2Q1, ATP2A2, FAM120A,
IRF6, ANKRD27, LAMC1, HIGD2A, SIRAL2, HLA-DRB1, GDF15, SRRM1, NSMAF, DTX4, VCAN, SUPT20H, FRY, ARAP1, S100A10, FAM168A, ZC3HAV1, YAP1, CD207, RGS5, LYN, CSNK2A1, PKP4, SCARF1, FLI1,
PLXDC1, MARK4, FLT1, RREB1, PPME1, FAU, NID1, SLC17A1, RBM15B, CELF2, RAP2B, P4HA2, GATA2, NIPAL3, VWA8, USP25, PRMT5, GCLC, PIP4K2A, LDHB, RSF1, PABPC1, SPG21, REXO2, OAS2,
SHFL, FBXO42, CPA3, CDC16, GFI1B, TM9SF4, MACROH2A1, CSF3R, KCNS3, CYBB, RAB3B, HLA-DQA1, RHBDF2, PTCD2, ADGRF5, KTN1, PFKM, HMBS, GOT2, ARHGAP26, HLA-DRA, ADGRL2, PKD1P1, OR7C1, SLC22A3,
PARP4, SSRP1, KCNB1, NPC1, CAPRIN1, ALDH3A2, CHST15, MFHAS1, CD48, ITGA4, METAP2, CRTC3, MAN2A2, ST6GAL1, SPTBN5, KCTD14, SPTA1, GCLM, TRIP6, SPEN, ZCWPW1, RCL1, PHACTR1, TBC1D9B, UBR4,
ZNF710, EIF6, OR52A1, IRAK3, ADNP, DNAJC16, SLC17A9, FLOT1, MYOF, ARID1A, WDR74, CARD8, PTK2, RNPEP, LOXL1, SPRR1B

Decreased expression (213):
CIRBP, IRAK4, BEGAIN, ACADS, CX3CL1, SIVA1, IGFLR1, CARHSP1, EXOSC9, LZTFL1, PCDHA9, PRKAG1, AAGAB, SPC25, AMH, PODXL2, PMVK, SEC24C, HFE, B9D2, FKBP14, ZNF785, DPY19L1P1, TWF2, SNX2,
ZNF212, H1-10, CRIP2, MFSD11, TMEM106C, FPGS, KLHDC4, GPD1, RNASE1, TOR3A, GLB1, PTPRH, SDHAF1, FZR1, NXPH4, VKORC1, NCALD, IL6, HCCS, PAPSS2, C17orf75, ATP9A, SI, ZNF821, MXD4,
ASIP, LAGE3, TUBA1A, TRMT2B, TWIST1, TBC1D15, SFT2D2, CCDC181, LAPTM4A, ARHGEF3, IKBKG, BCL7C, SLC19A3, KLHL27, DERL2, INSL6, SDF2, NCAPG, SDF4, NEUROG3, CCDC134, TMT1A, FBXL15, DGCR6L, ABHD10,
DLL3, NDUFA9, STMN1, KLHL36, PPCS, CRYBB1, NPPC, TRAPPC3, PPP2R3C, NPFFR1, PRDM13, ZNF771, PRMT7, IL17RC, OPRD1, ZIC1, NDRG2, MCUR1, CBX3, IGF2BP3, CMC2, IFT20, ARHGAP4, ARF5, CDKN2C,
TUBA3D, WDR62, GPR173, PCOLCE2, MRPL52, SLC10A3, ADAM15, C1QL1, FBP1, KLHL7, TRAF4, ATXN7L1, VCPKMT, TNKS2, PXMP2, FAM3A, MLN, FZD8, FARS2, PMCH, ZFYVE16, ICOS, PAGE1, ANPEP, RPS6KB2,
ZNF839, IFNAR1, BUD23, GUSB, GCC2, VSIG10, CRTC1, DYRK1B, MAGEA1, RNF7, HSD11B1, ZNF362, ZW10, CBX8, WLS, CHMP1A, FRG1, EMC6, PHEX, NVL, EFNB1, TMBIM4, PRPS1, LTBP4, SEC61A1,
GFER, MPDZ, H2BC11, CIDEC, OPRPN, FGF18, EN2, NAA10, ACACB, ZNF428, TNFRSF4, CFH, GABARAPL2, ICAM5, CRYGC, LPAR2, H2AC18, ZSCAN2, CIDEA, SDF2L1, REX1BD, RAB33A, SHANK1, WDR25, DLST,
PHTF2, DPT, BRINP3, DNASE1, NDFIP1, CNTN1, PTPN2, PPP1R2, ZMYM1, MIS12, BBS10, TMEM208, ERVMER34-1, FASTK, GALR2, RNFT2, CCL13, CLDN5, PYGO1, CHRNB4, SLC25A21, EIF2B5, YEATS4, CA11, GMFB,
TAX1BP1, AGGF1, SLC15A1, PLXNA3, TMEM187, ZNF226, CREBL2, RAB31, ACSF2, CFD, ZNF652, ROPN1B, BUB3
